imipenem-1724
Homo sapiens, Harmonizome dataset CMAP Signatures of Differentially Expressed Genes for Small Molecules

Set type: small molecule perturbation
Association: gene-small molecule associations by differential expression of gene following small molecule perturbation
Measurement: gene expression by microarray

Increased expression (98):
- UBE2NL (ubiquitin conjugating enzyme E2 N like (gene/pseudogene))
- TLCD3A (TLC domain containing 3A)
- NAA80 (N-alpha-acetyltransferase 80, NatH catalytic subunit)
- UBE2D2 (ubiquitin conjugating enzyme E2 D2)
- SIDT2 (SID1 transmembrane family member 2)
- TNK1 (tyrosine kinase non receptor 1)
- LSP1 (lymphocyte specific protein 1)
- GSE1 (Gse1 coiled-coil protein)
- RHOT2 (ras homolog family member T2)
- PIGV (phosphatidylinositol glycan anchor biosynthesis class V)
- A4GNT (alpha-1,4-N-acetylglucosaminyltransferase)
- NDRG2 (NDRG family member 2)
- EFHD1 (EF-hand domain family member D1)
- SMG5 (SMG5 nonsense mediated mRNA decay factor)
- RBFOX2 (RNA binding fox-1 homolog 2)
- MAN1B1 (mannosidase alpha class 1B member 1)
- AAMDC (adipogenesis associated Mth938 domain containing)
- FBXO42 (F-box protein 42)
- CA5BP1 (carbonic anhydrase 5B pseudogene 1)
- SMAD3 (SMAD family member 3)
- UBE2O (ubiquitin conjugating enzyme E2 O)
- RNASEL (ribonuclease L)
- PLOD2 (procollagen-lysine,2-oxoglutarate 5-dioxygenase 2)
- PDCD11 (programmed cell death 11)
- MYL10 (myosin light chain 10)
- BPHL (biphenyl hydrolase like)
- PAFAH1B3 (platelet activating factor acetylhydrolase 1b catalytic subunit 3)
- BICDL1 (BICD family like cargo adaptor 1)
- AKAP7 (A-kinase anchoring protein 7)
- TRAPPC12 (trafficking protein particle complex subunit 12)
- IGF2BP3 (insulin like growth factor 2 mRNA binding protein 3)
- TGFB3 (transforming growth factor beta 3)
- GCKR (glucokinase regulator)
- SLC8B1 (solute carrier family 8 member B1)
- TRA (T cell receptor alpha locus)
- HLA-DOA (major histocompatibility complex, class II, DO alpha)
- ARL4D (ARF like GTPase 4D)
- PLEKHO1 (pleckstrin homology domain containing O1)
- AMBRA1 (autophagy and beclin 1 regulator 1)
- NPDC1 (neural proliferation, differentiation and control 1)
- ABCF2 (ATP binding cassette subfamily F member 2)
- SFI1 (SFI1 centrin binding protein)
- MSH3 (mutS homolog 3)
- SPTLC2 (serine palmitoyltransferase long chain base subunit 2)
- AP3D1 (adaptor related protein complex 3 subunit delta 1)
- CEACAM4 (CEA cell adhesion molecule 4)
- CAPN10 (calpain 10)
- SZT2 (SZT2 subunit of KICSTOR complex)
- SLC6A3 (solute carrier family 6 member 3)
- SEC31B (SEC31 homolog B, COPII component)
- GNB5 (G protein subunit beta 5)
- ITGB5 (integrin subunit beta 5)
- KLHL22 (kelch like family member 22)
- BMAL1 (basic helix-loop-helix ARNT like 1)
- C2CD2L (C2CD2 like)
- CDC42 (cell division cycle 42)
- EPHB2 (EPH receptor B2)
- PLLP (plasmolipin)
- HK2 (hexokinase 2)
- MST1 (macrophage stimulating 1)
- CLTCL1 (clathrin heavy chain like 1)
- LAD1 (ladinin 1)
- PARD3 (par-3 family cell polarity regulator)
- TCP11L1 (t-complex 11 like 1)
- USF2 (upstream transcription factor 2, c-fos interacting)
- GJD2 (gap junction protein delta 2)
- AGTPBP1 (ATP/GTP binding carboxypeptidase 1)
- STX17 (syntaxin 17)
- NOC4L (nucleolar complex associated 4 homolog)
- TFDP2 (transcription factor Dp-2)
- IFIT2 (interferon induced protein with tetratricopeptide repeats 2)
- SF3A2 (splicing factor 3a subunit 2)
- TNXB (tenascin XB)
- TCF3 (transcription factor 3)
- MFSD11 (major facilitator superfamily domain containing 11)
- H4C11 (H4 clustered histone 11)
- SLC15A2 (solute carrier family 15 member 2)
- RNF126P1 (ring finger protein 126 pseudogene 1)
- ZCCHC24 (zinc finger CCHC-type containing 24)
- AKR1C1 (aldo-keto reductase family 1 member C1)
- MLLT10 (MLLT10 histone lysine methyltransferase DOT1L cofactor)
- FAM3A (FAM3 metabolism regulating signaling molecule A)
- DND1 (DND microRNA-mediated repression inhibitor 1)
- SENP3 (SUMO specific peptidase 3)
- PLCB2 (phospholipase C beta 2)
- ACAN (aggrecan)
- ACOT7 (acyl-CoA thioesterase 7)
- CHAC1 (ChaC glutathione specific gamma-glutamylcyclotransferase 1)
- TARBP1 (tRNA guanosine 2 -O-methyltransferase TARBP1)
- NAAA (N-acylethanolamine acid amidase)
- ATG4B (autophagy related 4B cysteine peptidase)
- GPR107 (G protein-coupled receptor 107)
- CSF1 (colony stimulating factor 1)
- BPNT2 (3'(2'), 5'-bisphosphate nucleotidase 2)
- KRI1 (KRI1 homolog)
- PKNOX1 (PBX/knotted 1 homeobox 1)
- ARHGEF38 (Rho guanine nucleotide exchange factor 38)
- ARHGAP4 (Rho GTPase activating protein 4)

Decreased expression (99):
- ACO1 (aconitase 1)
- ACSL4 (acyl-CoA synthetase long chain family member 4)
- ADCY7 (adenylate cyclase 7)
- ADRB2 (adrenoceptor beta 2)
- ADSS2 (adenylosuccinate synthase 2)
- ANKRA2 (ankyrin repeat family A member 2)
- AP1G1 (adaptor related protein complex 1 subunit gamma 1)
- APPL1 (adaptor protein, phosphotyrosine interacting with PH domain and leucine zipper 1)
- BCOR (BCL6 corepressor)
- BTK (Bruton tyrosine kinase)
- CDC73 (cell division cycle 73)
- CEP170B (centrosomal protein 170B)
- CHCHD3 (coiled-coil-helix-coiled-coil-helix domain containing 3)
- CHCHD7 (coiled-coil-helix-coiled-coil-helix domain containing 7)
- CHMP1A (charged multivesicular body protein 1A)
- CHST4 (carbohydrate sulfotransferase 4)
- CLCN6 (Cl-/H+ antiporter 6)
- CLSTN1 (calsyntenin 1)
- CS (citrate synthase)
- CTSL (cathepsin L)
- CX3CR1 (C-X3-C motif chemokine receptor 1)
- DYNC1LI1 (dynein cytoplasmic 1 light intermediate chain 1)
- ECM1 (extracellular matrix protein 1)
- ECT2 (epithelial cell transforming 2)
- EDAR (ectodysplasin A receptor)
- EHD4 (EH domain containing 4)
- EIF4ENIF1 (eukaryotic translation initiation factor 4E nuclear import factor 1)
- ELP5 (elongator acetyltransferase complex subunit 5)
- FBXO5 (F-box protein 5)
- FOXM1 (forkhead box M1)
- FURIN (furin, paired basic amino acid cleaving enzyme)
- FZD2 (frizzled class receptor 2)
- GATAD2A (GATA zinc finger domain containing 2A)
- GATC (glutamyl-tRNA amidotransferase subunit C)
- GCA (grancalcin)
- GPR183 (G protein-coupled receptor 183)
- GRM6 (glutamate metabotropic receptor 6)
- GTF2F2 (general transcription factor IIF subunit 2)
- GUSBP3 (GUSB pseudogene 3)
- H2AC6 (H2A clustered histone 6)
- HAUS3 (HAUS augmin like complex subunit 3)
- HAUS7 (HAUS augmin like complex subunit 7)
- HIKESHI (heat shock protein nuclear import factor hikeshi)
- ISG15 (ISG15 ubiquitin like modifier)
- KAT2B (lysine acetyltransferase 2B)
- KCTD5 (potassium channel tetramerization domain containing 5)
- KDM5C (lysine demethylase 5C)
- LMAN2L (lectin, mannose binding 2 like)
- MEST (mesoderm specific transcript)
- MKNK1 (MAPK interacting serine/threonine kinase 1)
- MT1HL1 (metallothionein 1H like 1)
- MTF1 (metal regulatory transcription factor 1)
- MTG1 (mitochondrial ribosome associated GTPase 1)
- MTHFS (methenyltetrahydrofolate synthetase)
- NAA50 (N-alpha-acetyltransferase 50, NatE catalytic subunit)
- NACA4P (NACA family member 4, pseudogene)
- NIP7 (nucleolar pre-rRNA processing protein NIP7)
- NOC2L (NOC2 like nucleolar associated transcriptional repressor)
- NRBF2 (nuclear receptor binding factor 2)
- NUDT9 (nudix hydrolase 9)
- ODR4 (odr-4 GPCR localization factor homolog)
- OPHN1 (oligophrenin 1)
- OR7E156P (olfactory receptor family 7 subfamily E member 156 pseudogene)
- ORC2 (origin recognition complex subunit 2)
- OSGEPL1 (O-sialoglycoprotein endopeptidase like 1)
- PAQR4 (progestin and adipoQ receptor family member 4)
- PARG (poly(ADP-ribose) glycohydrolase)
- PIK3C2B (phosphatidylinositol-4-phosphate 3-kinase catalytic subunit type 2 beta)
- PNKP (polynucleotide kinase 3'-phosphatase)
- PODNL1 (podocan like 1)
- POTEKP (POTE ankyrin domain family member K, pseudogene)
- PRKAB2 (protein kinase AMP-activated non-catalytic subunit beta 2)
- PRPF3 (pre-mRNA processing factor 3)
- PRPF39 (pre-mRNA processing factor 39)
- PTPRCAP (protein tyrosine phosphatase receptor type C associated protein)
- RAB1B (RAB1B, member RAS oncogene family)
- RCBTB1 (RCC1 and BTB domain containing protein 1)
- RHPN1-AS1 (RHPN1 antisense RNA 1)
- RPS14P3 (ribosomal protein S14 pseudogene 3)
- RWDD3 (RWD domain containing 3)
- SH2B3 (SH2B adaptor protein 3)
- SLC50A1 (solute carrier family 50 member 1)
- SLC7A7 (solute carrier family 7 member 7)
- SPRING1 (SREBF pathway regulator in golgi 1)
- SUSD6 (sushi domain containing 6)
- TMEM115 (transmembrane protein 115)
- TMEM14A (transmembrane protein 14A)
- TMEM156 (transmembrane protein 156)
- TOPORS (TOP1 binding arginine/serine rich protein, E3 ubiquitin ligase)
- TSPAN31 (tetraspanin 31)
- TSPAN32 (tetraspanin 32)
- TVP23B (trans-golgi network vesicle protein 23 homolog B)
- UGGT1 (UDP-glucose glycoprotein glucosyltransferase 1)
- USP39 (ubiquitin specific peptidase 39)
- VASP (vasodilator stimulated phosphoprotein)
- WDR70 (WD repeat domain 70)
- WEE1 (WEE1 G2 checkpoint kinase)
- WFDC2 (WAP four-disulfide core domain 2)
- XKR8 (XK related 8)
